Gene list: Ginkgolide-B
Species: Homo sapiens
Database: Enrichr library LINCS L1000 Chem Pert Consensus Sigs
Set type: genes differentially expressed after treatment with a drug or compound
Resource: https://maayanlab.cloud/sigcom-lincs/#/Download

Up-regulated or higher (246):
ALDH3A1, IDH2, ATP6V0D1, MUC1, HAS2, ROBO1, TSPAN8, SLC7A11, CD200, CAPG, RFC3, SPINK4, OAT, CHL1, GSTP1, FABP7, CX3CL1, MMP9, PCOLCE2, IDI1, TNIP1, CXCL8, TMEM70, GMDS, GNG11,
CXCL1, NXT2, RPS4Y1, NIPSNAP2, TFRC, NOL12, HAT1, S100A10, HSPB1, TACSTD2, SCRG1, FABP5, NFATC1, GRB14, BPIFA1, GSTM3, FOXG1, CKS2, STUB1, PLPPR1, PLEKHF2, SOX9, KLF10, RFC5, BANF1,
QPCT, ID4, ADO, PGAP1, VEZF1, MAP2K6, POLR2D, RSL24D1, SMARCD3, CD99, DDX3Y, LPAR6, DEFB1, RAMP1, MMP7, SKP1, CCNB1, BPGM, NR3C1, SPOCK1, RAB32, CD48, SERPINF1, KRR1, ITGAE,
GGH, LYN, VAV3, RBM22, PYROXD1, SEC24A, FOXC1, SCP2, DNAJB6, ADAM9, GPX3, HEBP2, KCTD12, SPINK1, ARHGAP26, GSTM2, FAM53C, GABRP, HERPUD1, PTN, GNAI1, EMP3, MDFIC, KDM5D, AKR1C1,
MLF1, EGR1, SPC25, CLDN5, MMP12, CLU, TM4SF1, AKR1C2, RELN, CFD, RALA, UBE2E3, YTHDF3, ODC1, CCL20, CMTM6, DKK1, DNM1L, TRIM24, SLC39A8, ANXA1, CCL21, CREB1, CYBA, HOMER1,
ITGA6, PGD, CKAP2, CSTA, TSPO, MYCL, OLFM1, HS3ST1, GINS2, GCA, GALNT3, PPP4C, FGFR4, LZTS3, LSM5, ZNF706, NR2F2, MEF2C, OLFM4, PROM1, RAB4A, ING3, NME4, LCN2, GPER1,
PLK1, SRC, LMO2, CXCL2, MBD2, MUC5B, CLDN8, CST3, ATP6V0B, CTSH, TNNT1, RGS2, AP3S1, NFIB, CNOT4, CIB1, EXOSC4, MAP1LC3B, CD63, TRH, ALDOA, ABHD4, MAD2L1, PSMB3, IL6ST,
DHRS7, TP63, DCTN3, PBK, USP46, PLSCR1, SLC39A4, CD93, ELF1, PFDN4, COMMD10, DPY19L1, SKAP2, CLIC1, TYROBP, MELK, PFDN5, FKBP14, DCXR, UBFD1, EEF1D, CCND2, TIAM1, GYPC, SDC2,
DUSP22, ANXA2, LY96, BMP6, SRGN, EIF1AY, KRT19, PCNA, PERP, GLRX3, SPP1, KRT5, PEX2, REG1A, PLCB1, RAP1B, CAPZA2, HP, NUDT1, ZNF586, SOSTDC1, ATOX1, SNRPD2, ZFPM2, LGALS1,
EMX2, NUPR1, SRPX, IFT20, CTNNAL1, TGFBI, KRT15, KRT13, TMPO, LSM1, DOK5, PPIB, SHCBP1, MRPS2, S100P, STK17A, SNCA, MSMB, DHRS7B, CXCR4, TESC

Down-regulated or lower (243):
CILP, ITGA3, SLC7A8, ZNF589, FN1, LRRC17, SV2C, GCNT1, ERBB3, BTN3A1, ANKRD10, CA2, HLA-DQA1, CXCL14, ENPEP, COL4A5, MAST2, CRABP1, DENND4B, ZC3H11A, NPIPB3, GBP1, NR4A2, SMC1A, ABCC4,
GREM1, INPP4B, NFASC, SLC37A4, SDC1, PBX3, ATP2A3, HSD17B11, PNKP, MAN1C1, DEGS1, UBE3B, RSAD2, MTCL1, P4HTM, SLC4A4, PARP6, PRKCH, FRY, NPIPA1, BTN3A3, CDSN, AKR1B1, NID2, ZNF721,
TRIM14, HECTD4, PAK1, UBA7, TMEM176B, DTX4, CDC25B, ZMIZ1, SLC25A14, DCLK1, LPAR2, RBM6, GPR88, PNN, ZNF638, OGDHL, RET, HOXB6, PRUNE2, EXT1, SNAP25, ATP2B4, DOCK9, MAGED1, TPP1,
BEX3, ZBTB20, LAMP5, LYPD3, ABCC10, LGALS3BP, ZDHHC11, PLIN2, PCK2, JMJD6, ALG8, SFRP4, DGLUCY, DIP2A, IVNS1ABP, APBB2, MICAL1, PIEZO2, NVL, HAL, ERAP2, RETREG2, BTN3A2, CX3CR1, CCDC92,
AXL, IARS2, PTPRN2, SELENOP, DLD, GTPBP2, SFRP1, ACADVL, NUMA1, COL1A2, PCSK5, PLCB3, IGFBP5, TMSB15A, DAPK1, IPO9, NANOG, SERPINB4, STK26, REEP1, WDR13, TPD52, HOXB2, HMG20B, ZNF44,
AMIGO2, EML1, ZNF160, MYOF, SPG7, TRAF5, DNAJA3, LMO3, RGS5, CDK5RAP3, AQP3, SCD5, QSOX1, MLPH, CLGN, UBE4A, FBXW12, ANO1, KLF5, RBM34, FBP1, EML2, MS4A4A, NUDT9, SLC1A1,
NPY1R, RTN2, CSRP1, TAC1, C3, ZNF611, LRIG1, BEX1, INAVA, PGAP3, S100A7, CDC42BPA, ERBB2, PIK3C2B, NTS, HAUS2, LONP1, EREG, PRR11, TXNIP, APLP1, RBM41, PPME1, JAM3, BEX4,
CP, PRPF4, ITPR3, NBPF10, CALML5, MVP, STIMATE, CASP10, LONP2, CPB1, HILPDA, SLC46A3, CNIH4, ENO2, GRIA2, RCAN2, CDC20, CPVL, TRIB3, DNAJB2, IGF1, SIDT2, ADGRF5, SCG2, MAP7,
AKAP12, SCG5, GK, UCP2, BASP1, TMEM63A, ZZEF1, USP7, TSPYL5, CAPN3, HOMER2, LAS1L, TAGLN, PLXNA2, C2CD2, KANK2, ZEB1, MFSD6, AGAP1, AUH, SYT1, ABCC3, INSR, SCUBE2, CD44,
PRPF3, CADM1, PKD2, GRB7, TARP, NEK9, FA2H, NOTCH2NLA, HDAC6, GSDMB, EXOC7, MOCOS, ENPP1, ARHGEF7, CD55, AFF1, TCIRG1, ATP6V1D
